# BRD-K36363294_I-BET151_A549_24_h_10_um

Organism: Homo sapiens
Source: Harmonizome dataset LINCS L1000 CMAP Signatures of Differentially Expressed Genes for Small Molecules
Set type: small molecule perturbation
Association: gene-small molecule associations by differential expression of gene following small molecule perturbation
Measurement: gene expression by L1000 assay

Increased expression (92):
1060P11.3, AK1, ARG2, BLNK, CALM1, CCDC85B, CCDC92, CCND1, CEBPA, CEMIP, CIRBP, CLIC3, CREG1, CTH, CXADR, CXCL13, DAAM1, DCXR, DST, DUOX2, DUSP14, EIF4G3, EZR, FZD7, GPNMB,
GSTM3, H1-2, H2AC25, H2AC6, H2AC8, H2BC12, H2BC12L, H2BC21, H2BC4, H2BC5, H2BC6, H2BC7, H2BC8, H2BC9, H3C10, HEBP1, HK1, HK2, HSPA4L, IGHM, IL13RA2, IMPDH2, ITGA6, KDM1A, KRT5,
LRPAP1, MAF, MMP12, MYCBP2, MYLIP, MYO6, NDRG1, NEFH, NELL2, NPC2, NXN, ODC1, PABPC4, PAPSS1, PCYOX1, PLS3, PPP1CC, PRAF2, RAB4A, RCAN1, RLF, RSRP1, S100A8, SAT1, SCAND1,
SCGB2A2, SCPEP1, SERPINB1, SERPINB5, SLC19A2, SLC25A4, SPTLC2, STXBP1, SUN1, TENT5A, TFRC, TIAM1, TOB1, TPD52L1, TUBB2B, TUFT1, ZCCHC14

Decreased expression (168):
C1R PPARG LPGAT1 NPAS2 CCL2 PTGS2 AKR1C1 CP GUCY1B1 IFRD2 MGLL INAVA WFDC2 LOC100505650 IGFBP4 VAV3 MDK CLDN10 CFLAR ATF1 TGFBI RBPMS NRCAM NIBAN1 AKR1C2
BICC1 ZMYND8 TRAF3IP3 ARHGEF40 NUAK1 PDZK1 NOVA1 DOK5 STEAP1 TRBC1 TNS1 LXN SORBS3 OLFML3 ABCC4 VPS28 PLAAT4 HOXA5 ICAM2 BCHE RBMS1 FGB IGF2BP3 SPON1 CAMK2N1
SPRY2 ANXA1 IFI16 MAFB COL4A2 SLC4A4 HOPX HMGA2 MUC16 C5 CA12 FLOT1 GLRX DCTPP1 NRP1 SST PDE4B SNX10 C1S RASGRP1 NTS COL4A1 NR0B1 NME4 NPTX1
SGCE RAP1GAP NETO2 PRSS23 AQP3 RAB15 ELF3 POLE2 RGCC MT1F TFPI2 F2RL1 GNG11 UBE2E1 SYNPO IGFBP3 POLD4 VCAN GALNT14 CDH6 SNAP25 DKK1 RDX SLC7A11 NNMT
ADGRG1 GDF15 HDGFL3 HMOX1 EMP3 HOXB7 ITM2A SERPINE1 SERPING1 JADE2 FGG SEZ6L2 FGA MLPH SERPINA6 TCERG1 CMAHP CD99 CXCL14 LRRC41 BAD PAIP1 GGH SUV39H1 RGS2
GRB14 FRZB KCNJ16 ALDH1A2 PON2 FHL2 MLLT11 VCAM1 AKR1C3 NGRN CDH2 AXL ARL4C PYCR1 SPP1 ABCC3 CRYZ ARMCX6 TM4SF1 LY6E HPGD FXYD5 CPB1 EVI2A CRIM1
TFPI TLE2 TPM1 QPRT HOXB2 GUCY1A1 PDLIM2 TF HMGCS1 SLC3A1 ST3GAL5 CXCL5 PAFAH1B3 EDN1 FXYD2 NMI TCIM HBB
